# AURKA CPC014 NPC 24H:BRD-K83963101-001-01-0:10

Organism: Homo sapiens
Source: KEA3, L1000FWD kinase drug targets library
Content: genes that change under drugs that target the kinase (L1000)

Genes (474):
A2M, ACAA2, ACAT2, ACTR3, ADAMTS5, AEBP1, AGTR1, AK4, AKR1B10, ALCAM, ALDH1A2, ALDH2, AMD1, ANP32E, ANXA5, APBB2, APOD, APPBP2, AREG, ARHGAP32, ARHGEF3, ARHGEF40, ARL4C, ARL6IP1, ASAP2,
ASPM, ATM, ATP11B, ATP2A3, ATP6V1D, AUTS2, BAD, BAX, BBOX1, BCHE, BCL7A, BICD2, BID, BIK, BIRC5, BLTP2, BRD2, BRD4, BST2, C3, CA2, CALM3, CAPN2, CASP10, CBR1,
CCL20, CCNA2, CCNB2, CD38, CDC20, CDC45, CDCP1, CDH11, CDH19, CDK14, CDK6, CDKN2A, CDKN2C, CDR2L, CDV3, CEACAM7, CENPF, CEP350, CFD, CFTR, CGA, CHEK1, CHI3L1, CIAO2B, CIT,
CKB, CKS2, CLCA2, CLDN10, CLEC3B, CLIC5, CNDP2, CNN3, CNOT6, COG7, COL10A1, COL1A2, COL3A1, COL4A5, COL4A6, CPB1, CPE, CRIP1, CSNK1E, CST4, CST6, CST7, CTBP2, CTSC, CTSL,
CX3CL1, CX3CR1, CXCL14, CYB5A, CYB5R2, CYBB, CYP26B1, CYP2B7P, CYP2J2, DDT, DENND1B, DHCR24, DIO1, DNM1, DPYD, DRC9, DSP, DUSP5, ECHDC3, EDNRB, EEF1D, EFEMP1, EI24, EIF2S3, EIF3L,
EIF5A, EMX2, ENAH, ENC1, ENO1, ENOSF1, EPAS1, EPHB2, EPS15, EPYC, ETV1, EVI2A, EVI2B, EZR, FABP5, FAM20B, FAM50A, FASTKD5, FBN2, FCGR2B, FCN1, FGF13, FLNB, FMO2, FN1,
FNBP1L, FOLR1, FTH1, FXYD1, FZD7, GAPDH, GATA3, GATA6, GATM, GNAQ, GNG11, GOLT1B, GPC1, GPM6B, GPNMB, GPRC5A, GPRC5B, GPX1, GPX3, GRIA2, GRK5, GSTA4, GSTP1, GSTT1, GTSE1,
GUCY1A1, GUCY1B1, GULP1, GUSBP3, H1-0, H1-2, H2AC6, H2BC12, H2BC12L, H2BC8, HBB, HCCS, HDHD5, HECA, HHEX, HLA-E, HMGA1, HMMR, HMOX1, HSD17B10, HSPA2, ID4, IDH3B, IDO1, IER5,
IFIT5, IGHD, IGHM, IGKC, IGKV1-5, IGKV4-1, IGL, IGLJ3, IGLV3-19, IL13RA2, IL1RAP, INHBB, INSM1, ITFG1, ITGA4, ITGB4, ITM2C, ITPR1, JAM3, JCHAIN, JPT1, KAT7, KCNJ16, KCNJ2, KCTD14,
KCTD5, KDM2A, KIF14, KIF20A, KIF22, KIZ, KLF4, KLHDC2, KPNA2, KRAS, KRT15, KRT19, KRT7, KRT81, LAMB1, LAMC1, LASP1, LBH, LCN2, LGALS3, LGALS8, LGR4, LMO3, LOX, LOXL1,
LPL, LRRC17, LRRFIP1, LRRN3, LSM5, LST1, LTB, LY6D, LYZ, MACF1, MAGEA3, MAGEA6, MAOA, MAP4K4, MCM3AP-AS1, MCTP1, MECOM, MFNG, MICB, MID1, MKI67, MMP1, MMP9, MPPED2, MREG,
MSH6, MTA1, MYBL1, NCF2, NDUFB8, NEBL, NEK2, NELL2, NFATC4, NHERF1, NNMT, NOD2, NPC1, NPPB, NQO2, NR2F1, NRIP1, NSFL1C, NT5E, OLFM1, OPHN1, OPTN, OSBPL8, OXA1L, OXTR,
P2RY14, PACSIN2, PAK2, PALLD, PAM, PBX3, PCCB, PCNA, PDE10A, PDGFC, PDGFD, PDIA5, PDLIM4, PDPN, PDZK1IP1, PFKP, PGAM1, PGK1, PHACTR1, PHIP, PHKG2, PHTF2, PHYH, PIK3C2B, PIK3R1,
PLAC8, PLAGL1, PLBD1, PLEK, PLEKHB1, PLEKHF2, PLK1, PLOD2, PLP1, PLPP2, PLXNC1, POLR2L, POPDC3, PPIG, PPP1CA, PPP1R12A, PPP1R2, PRKAR1A, PRKCB, PRKCI, PRRC2C, PRSS3, PRUNE1, PSAP, PSMB3,
PSMB5, PSRC1, PTGES, PTGS1, PTGS2, PTTG1, PXN, QPCT, RAC2, RAD23B, RANBP1, RAP2B, RARRES1, RBBP4, RGL1, RGS1, RGS5, RNASE4, RNF144A, RNF24, RNF38, RPIA, RPS4Y1, RRAD, SAMM50,
SCAMP1, SCARB2, SCD, SCG2, SCG5, SCRN1, SCUBE2, SDC1, SDC4, SDHB, SECTM1, SELENBP1, SEMA5A, SEPTIN9, SERF2, SH2D1A, SH3BP4, SHOX2, SLC12A7, SLC16A3, SLC25A37, SLC34A2, SLC38A2, SLC75A1, SMAD3,
SNRPB, SNX7, SON, SORD, SORL1, SOSTDC1, SOX4, SPARCL1, SRSF5, SSH1, SSPN, STXBP1, STXBP2, SUSD4, SYK, SYNCRIP, SYNGR1, SYT1, TBC1D4, TBC1D5, TCEAL2, TCF7L2, TDO2, TFAP2A, TFAP2B,
TGFB1, TGFB3, TGFBR2, TGFBR3, TMC5, TMED2, TMEM158, TMEM164, TMEM45A, TMT1A, TNFAIP2, TNPO1, TOP2A, TP53BP2, TPD52, TPM2, TPSAB1, TPSB2, TPX2, TRAF5, TRAPPC6A, TRH, TRIM14, TSPAN4, TSPAN7,
TSPO, TST, TUBB2A, TXNIP, UBE2C, UBE2E1, UBE2J1, UBQLN2, UBXN7, UGCG, UQCR10, VAMP8, VEGFA, VIM, VPS13C, VPS16, VPS35, WASF1, WFDC2, WLS, YKT6, ZBTB18, ZEB1, ZNF652
